Set: c-Kit-IN-1_C-33 A
Species: Homo sapiens
Database: Harmonizome dataset Tahoe Therapeutics Tahoe 100M Perturbation Atlas
Description: c-Kit-IN-1 perturbation in C-33 A cell line (Tahoe Therapeutics)
Set type: drug perturbation
Association: gene-drug perturbation associations by differential expression of gene following drug perturbation
Measurement: gene expression by RNA-seq

Increased expression (100):
- SEMA3D (semaphorin 3D)
- GBE1 (1,4-alpha-glucan branching enzyme 1)
- ANK2 (ankyrin 2)
- ERO1A (endoplasmic reticulum oxidoreductase 1 alpha)
- DST (dystonin)
- NUP58 (nucleoporin 58)
- SMYD3 (SET and MYND domain containing 3)
- KMT2C (lysine methyltransferase 2C)
- LRBA (LPS responsive beige-like anchor protein)
- TENM3 (teneurin transmembrane protein 3)
- ZNF638 (zinc finger protein 638)
- RBPJ (recombination signal binding protein for immunoglobulin kappa J region)
- ASCC3 (activating signal cointegrator 1 complex subunit 3)
- ATRN (attractin)
- ERBB4 (erb-b2 receptor tyrosine kinase 4)
- COL5A2 (collagen type V alpha 2 chain)
- ZNF292 (zinc finger protein 292)
- BTAF1 (B-TFIID TATA-box binding protein associated factor 1)
- ZFAND3 (zinc finger AN1-type containing 3)
- SOX5 (SRY-box transcription factor 5)
- JMJD1C (jumonji domain containing 1C)
- EGLN1 (egl-9 family hypoxia inducible factor 1)
- PIAS2 (protein inhibitor of activated STAT 2)
- P4HA1 (prolyl 4-hydroxylase subunit alpha 1)
- CABIN1 (calcineurin binding protein 1)
- UBR5 (ubiquitin protein ligase E3 component n-recognin 5)
- USP9X (ubiquitin specific peptidase 9 X-linked)
- DOCK3 (dedicator of cytokinesis 3)
- PTK2 (protein tyrosine kinase 2)
- EEF2 (eukaryotic translation elongation factor 2)
- AUTS2 (activator of transcription and developmental regulator AUTS2)
- GPHN (gephyrin)
- NFIA (nuclear factor I A)
- HNRNPA1 (heterogeneous nuclear ribonucleoprotein A1)
- PRKDC (protein kinase, DNA-activated, catalytic subunit)
- RAD51B (RAD51 paralog B)
- PDK3 (pyruvate dehydrogenase kinase 3)
- TOX (thymocyte selection associated high mobility group box)
- NGLY1 (N-glycanase 1)
- RERE (arginine-glutamic acid dipeptide repeats)
- CHD7 (chromodomain helicase DNA binding protein 7)
- MATR3 (matrin 3)
- CDC73 (cell division cycle 73)
- UBE2E2 (ubiquitin conjugating enzyme E2 E2)
- SEC63 (SEC63 protein translocation regulator)
- SLIT2 (slit guidance ligand 2)
- GARS1 (glycyl-tRNA synthetase 1)
- TPD52 (tumor protein D52)
- DYRK1A (dual specificity tyrosine phosphorylation regulated kinase 1A)
- EEF1A1 (eukaryotic translation elongation factor 1 alpha 1)
- ARFGEF3 (ARFGEF family member 3)
- TAF1D (TATA-box binding protein associated factor, RNA polymerase I subunit D)
- TAS2R14 (taste 2 receptor member 14)
- TTC28 (tetratricopeptide repeat domain 28)
- PPP2R2A (protein phosphatase 2 regulatory subunit Balpha)
- PCBP2 (poly(rC) binding protein 2)
- YEATS2 (YEATS domain containing 2)
- CLIC4 (CLIC family member 4)
- NR4A3 (nuclear receptor subfamily 4 group A member 3)
- VPS13A (vacuolar protein sorting 13 homolog A)
- HNRNPU (heterogeneous nuclear ribonucleoprotein U)
- CHSY1 (chondroitin sulfate synthase 1)
- KDM1A (lysine demethylase 1A)
- ESYT2 (extended synaptotagmin 2)
- ARID2 (AT-rich interaction domain 2)
- KDM3A (lysine demethylase 3A)
- SFPQ (splicing factor proline and glutamine rich)
- APP (amyloid beta precursor protein)
- MED13 (mediator complex subunit 13)
- CAMKMT (calmodulin-lysine N-methyltransferase)
- BIRC6 (baculoviral IAP repeat containing 6)
- SYNCRIP (synaptotagmin binding cytoplasmic RNA interacting protein)
- TENT4A (terminal nucleotidyltransferase 4A)
- PUM2 (pumilio RNA binding family member 2)
- GRID2 (glutamate ionotropic receptor delta type subunit 2)
- DIDO1 (death inducer-obliterator 1)
- FNBP1L (formin binding protein 1 like)
- CCNY (cyclin Y)
- ADGRG6 (adhesion G protein-coupled receptor G6)
- PRKRIP1 (PRKR interacting protein 1)
- STRN3 (striatin 3)
- IPO7 (importin 7)
- DHX15 (DEAH-box helicase 15)
- TBK1 (TANK binding kinase 1)
- LDHA (lactate dehydrogenase A)
- USP34 (ubiquitin specific peptidase 34)
- FUBP1 (far upstream element binding protein 1)
- NBAS (NBAS subunit of NRZ tethering complex)
- PCNX1 (pecanex 1)
- SSBP2 (single stranded DNA binding protein 2)
- SNCA (synuclein alpha)
- EWSR1 (EWS RNA binding protein 1)
- GSK3B (glycogen synthase kinase 3 beta)
- NCOR1 (nuclear receptor corepressor 1)
- AGAP1 (ArfGAP with GTPase domain, ankyrin repeat and PH domain 1)
- RYBP (RING1 and YY1 binding protein)
- UBE3C (ubiquitin protein ligase E3C)
- TTC3 (tetratricopeptide repeat domain 3)
- ERC1 (ELKS/RAB6-interacting/CAST family member 1)
- CDC42BPA (CDC42 binding protein kinase alpha)

Decreased expression (100):
GAPDH, HSP90B1, PTMA, RPS6, NPAS3, RPS8, HSP90AA1, CTNNA3, TMSB10, RPL19, SCD, RPS29, TPT1, RPL11, RPL31, RPS27A, IFI6, RPLP1, RPS3, RPL13A, RPLP2, RPL35A, RPS13, TNRC6B, FTL,
RPL37A, ZBTB20, RPS21, RPL34, HSPA5, VIM, NEBL, RPS15, ACTG1, ZFP36L1, RPL9, SOX4, RPL36, HMGB1, RPL12, RPS19, RPS11, RPS16, RPL26, RPS24, RPL28, RPS12, B2M, RPL8, RPS23,
RPS25, HMGA1, MT2A, RPS17, EMP1, RACK1, EIF1, ZNF217, RPL22L1, BPTF, HLA-B, RPL38, RPS10, DEK, RFC3, RPLP0, TOP2A, ZCCHC7, TOM1L2, ISG15, MYL12B, ARL6IP1, YWHAB, FTH1, AKAP9,
MYL12A, COX4I1, RSL1D1, S100A10, DCAF7, CANX, PFN1, KAT6B, RPS20, ANXA2, RPS14, PSMA7, TPM4, FN1, TRNAU1AP, GNAS, PPDPF, HDAC4, RPS5, AFG2A, RPL27, INSR, LARS1, ID3, ITSN1
